# BD-47-DS20_0.1uM

Organism: Homo sapiens
Source: Harmonizome dataset NIBR DRUG-seq U2OS MoA Box Gene Expression Profiles
Set type: drug perturbation
Association: gene-drug perturbation associations by differential expression of gene following drug perturbation
Measurement: gene expression by RNA-seq

Dose=0.1uM, Cgs 22652, Thromboxane Synthase Inhibitors;Prostanoid TP Antagonists targeting TBXA2R, TBXAS1 (Novartis, 131717)

Increased expression (2):
- GAPDH (glyceraldehyde-3-phosphate dehydrogenase)
- CDC20 (cell division cycle 20)

Decreased expression (2):
- FEM1B (fem-1 homolog B)
- RPL11 (ribosomal protein L11)

Link: https://pubchem.ncbi.nlm.nih.gov/compound/131717
